Organism: Homo sapiens
Source: Enrichr library L1000 Kinase and GPCR Perturbations
Set type: genes differentially expressed after knockdown, knockout, mutation or overexpression of the named gene
Resource: https://clue.io/

Up-regulated or higher (300):
LOC100129648, CDADC1, HCN4, STARD5, MPPED1, GNAT2, SLC30A4, GALNT8, IFNW1, SIGLEC6, MUC3A, SCN8A, GABRA4, FRMD8, ZNHIT2, SEC14L3, CCDC87, H2BC3, PPEF2, PSG11, GABRQ, ELL, TRGV5, FLJ21369, FUT6,
LRTM1, CHST5, GTPBP1, C14ORF56, ACTR1A, LINC02249, SUPT7L, HEXA-AS1, GTF3C5, LOC647070, FOXN1, SSUH2, UBXN1, RFPL1, PMCHL1, IL23A, TRIM10, IL19, SCAND2P, ACVRL1, DNAAF5, PSORS1C1, OR12D2, RARS2, RABL3,
ZNF471, MUC3B, TAPBP, INPP5K, DNM2, DNAH3, GPR6, NOL12, EPN3, KRTAP1-3, RAP2B, SMAD5-AS1, RPS14, EMILIN2, SPTBN5, OR7A10, SPR, NAT2, HIGD2A, HDAC6, GNAT1, PPARD, GP9, PPIL2, PDPK1,
TET3, ATXN8OS, UBR2, KRT32, SEMA7A, OR7E156P, SLC9A7, ZNF440, MYOC, KLF8, NOX3, GNG13, HPS1, CASP10, H2AC18, ARMC7, DLX4, ADGRG3, KCNK7, RANBP10, AIPL1, CCKAR, IL17RC, VWA7, HYDIN,
TRPA1, CUL4A, KCNC4, RBM8A, CLDN17, RPIA, PGS1, SLCO1A2, ADGRV1, PRICKLE3, ATF7IP, TSSK2, ADAM30, MCM3AP, GH1, TFAP4, RPL17, EFCC1, ADRA1A, RPL13A, RPL10, BCL9, FBXL15, TRIM15, NFE2L2,
ZNF324, NAA80, CDON, LGALS13, SFMBT1, APOBEC1, RNF39, PCDH11X, MGC4859, SLC9A5, MYCNOS, HHLA1, ZNF506, NEU3, EIF1, BAG5, WRNIP1, ZSWIM1, IFNA7, IFNA16, APBA3, B3GALT5, VENTXP1, CTF1, PKD2L2,
ARHGEF15, KRT35, ASCL2, RRH, RPS28, NIPAL3, CACNA1C, CEACAM4, H3C1, KIAA0509, TJAP1, CHRND, ATP6V0A1, RRAGB, MLEC, APBA1, PROZ, DNAJC2, BCO1, AGFG2, ZNF79, RPL37A, TLX1, IL17A, PGLYRP4,
FUT2, NPAP1, BTN1A1, MASP1, OR3A1, F2RL2, HECW1, PDZD7, OR5I1, CCDC85C, KATNB1, HOXA2, MTNR1B, FAIM2, ZNF287, ICOSLG, BTBD18, SLC39A2, MCF2L2, M6PR, BRS3, AMELY, ZNF276, LHCGR, ADAMTS20,
ASCL3, GTPBP3, LOC100505870, RORC, ARSA, TNFRSF13B, POU2F3, ACYP2, SIPA1L3, VPS16, SAP18, CPLANE2, RPS2, CLTB, LOC100127886, CCL24, VPS50, CHRNE, TAPT1, H2AC15, POM121L2, PCDHB1, CDX1, NKIRAS2, SLC6A2,
MED4, RPL29, FOXC2, KIAA0408, SLC28A2, UBOX5, DRD2, SCIN, COLEC10, SLC38A7, RPL12, KIAA0319, ZNF154, OR52A1, MAPKAPK5-AS1, GJA9, PPBPP2, ZNF81, TAS2R14, HLA-DRB6, TBX5, ADAM23, CYP2R1, ACE, RBM48,
P2RY4, CNPPD1, AZGP1P1, IL5RA, IL3, WNT6, KCNJ9, ZNF549, GDF11, PRO2964, C5AR2, RBM26, SPATA6L, MED25, TCF7, SLC6A7, MINK1, GDNF, LOC79015, TAS2R4, H3-4, NPVF, MYO7B, CYP1A2, RPS2P45,
GH2, ATP6V0A2, OR6A2, KRTAP5-8, TLL2, MAGEB3, CRHR2, LOC92249, PDE12, GCK, PMFBP1, ULK4, LOC729164, ACKR4, GPR31, ATG10, FUT3, GNRHR, ZSCAN32, LRRC75B, SENP3, FAM135A, MAP2K7, PURG, TIGD6

Down-regulated or lower (300):
MMP16, SIGLEC5, SCNN1D, VAV2, CBARP, EEF1B2, PHLPP2, PCDHA10, STX11, CADM4, RPS5, SOCS6, TSPY1, CHRNB4, TRPC5, PKLR, SP4, TRAPPC9, LILRP2, LOC399904, CXCR6, LOC220077, GEMIN7, PRY, HS6ST1,
MADCAM1, DLGAP2, SLCO5A1, DAB1, CNGB1, ZNF197, GALR2, BRSK2, SLC1A7, DUSP4, EXOC6B, ANP32CP, RAD17, SCGB1D1, ADRA2B, FBXO22, CADM3, HOXD9, RPL8, FAAP24, NEUROG2, INTS1, DHX34, KSR1, BLVRA,
ZNF250, NR5A2, PPIA, BRAF, PDX1, NF2, TMCO1, NKX6-1, CPLX2, BMP15, OPRM1, NLGN3, SOAT2, ASIC2, CROCCP3, RFX3, PCYT1B, NPY2R, HCRTR1, LOC100130741, GAB1, PCM1, DGKE, ZNF362, SOCS7,
MTFR1, PRSS1, ST3GAL4, HNRNPH3, CYP2A7P1, CRACDL, TUBA8, KIFC3, ONECUT1, GCNT4, BTG4, ACTB, JRK, DUS4L, ZDHHC17, TSSK1B, FLRT1, RS1, ONECUT2, KRT36, LRRC61, FAM182B, RAPGEF1, COX6C, IFT54,
GNAI3, CCHCR1, ITSN1, EFNB3, SOX14, CSNK1G1, ZNF221, AFDN-DT, PLAA, KCNV2, ATP2B3, TONSL, ST7L, POLG, GPR68, GSTT4, KCNA2, NECTIN1, LOC57399, TAS2R13, EBF2, JPT2, CEP192, NGB, TAS2R9,
DMC1, BRDT, LOC100507284, INTS3, OR1F2P, H2BC11, CNGB3, GRIK4, DSTYK, ADAM3A, SLC6A11, GRM1, OR7E87P, ANKRD53, PBOV1, H1-1, SEMA6C, SRY, PRKN, LOC51145, RFC1, OR1A1, GPD2, ILF3, TRPV5,
MTMR7, TEX13A, OR1A2, P2RX2, FAM182A, CDC73, MTOR, LRAT, PPIAL4A, ZNF257, ALX3, RPE, LRRN2, PPP1R2C, PYGO1, GUCA1B, OR1D2, POU3F4, USP22, MUC8, FZR1, SNCG, TUBB7P, KIF26B, ARNT,
CCDC33, PPY, GIPR, LZTS1, GPR157, WASHC5, ASB4, B3GALT1, SSTR1, SLC17A4, MAPK4, CACNA1G, RAB40AL, MCF2, DUSP21, HTR5A, ATP8B3, PREX2, OR10C1, CDY1, EXOC1, TRAPPC3, MAFK, LMTK2, EDA,
ZFP64, PSPN, LINC00588, SERGEF, INSL6, MARCHF7, XCR1, ELOA2, KDM4D, XYLB, GPR135, OR3A2, TNP2, KCNH1, IARS2, CYP2D6, KLK15, ZNF442, MYT1, GBX2, CDC25C, OTUD7B, AVPR2, MYL10, DRD5,
KRT19P2, NF1, BRF1, THAP3, SAFB, MYEF2, PKNOX1, MRTFA, SLC12A4, PAX3, ENOPH1, LAMA1, EXOSC1, IFNA1, MIR600HG, HOXC8, HES2, SMIM2, C1QL1, PRPF31, ZMYM6, XRCC3, GFM1, EWSR1, TRMT44,
ZNF484, C13ORF41, MKRN7P, MTHFR, CYLC2, ACTG1, GLP1R, DENND4B, RIF1, NAT8B, LRRC3, LOC100508797, MEF2D, POU4F3, NTN3, PRKAA2, SLC30A10, NPHP4, CEP290, TECTA, LGALS14, NIN, NOS1, RPS6, SPATA31C2,
NUP85, UCP3, ATXN7L1, PHKA2, CYTH3, CCZ1, SLC34A1, REST, CCAR2, CMKLR1, PRKCG, GLRA2, ZNF550, RGS7, EMX1, CXCR3, ZPR1P1, ERC2-IT1, MON2, EHMT1, SLC22A6, BPNT1, INVS, ADAM5, LOC1720

Set: NEK7 knockdown 96h PC3
